LPAR5
Homo sapiens, Harmonizome dataset LINCS L1000 CMAP CRISPR Knockout Consensus Signatures

lysophosphatidic acid receptor 5 (NCBI Entrez Gene Database, 57121)

Link: https://ncbi.nlm.nih.gov/gene/57121
Set type: gene perturbation
Association: gene-gene associations by differential expression of gene A following perturbation of gene B
Measurement: gene expression by L1000 assay

Increased expression (250):
ADI1 LSM5 RPS4Y1 MEF2C FCGBP NUSAP1 FRZB SLC39A8 RARRES1 SLC4A4 STEAP1 PLN NID2 BHLHE41 PDLIM3 PPP1R13B MGP CRABP1 DOK5 LAMP5 VCAM1 CXCL14 SRGN DDX11 PLGRKT
AQP3 IGFBP2 DCK IGFBP5 IFI27 CLCA1 CTNNAL1 PRAME CA12 SCGB1D2 TRIB2 EPHB2 DEGS1 IFIT1 SH3YL1 CDK5R1 NMU DENND2D VLDLR GREB1 PTP4A2 ARID4A MX1 SCGB2A2 ACTG2
PDZRN3 SLC5A6 GATM MAB21L2 LXN TYROBP POLE2 PPA2 CXCL5 GOLGA8H PKIA IFITM1 CFI LMO2 S100A10 UCP2 ASS1 HSD11B1 ZW10 CST6 SELENOW CEACAM5 NTRK2 CD200 FKBP9
NCAM1 CHI3L2 TMOD1 HS3ST1 CHI3L1 NOTCH3 CXCL8 RLIG1 MAOA RESF1 IFI6 MPZL2 IFI44L RELB TNC IGFBP4 MYH11 KLHDC8A HMGB2 BPHL PPP2R5C PDE4B ECM2 KDM5D PARM1
RAPGEF5 MMP7 LACTB2 MAP3K5 RUFY3 RGS10 TCF7 TMBIM4 DCLK1 CDH3 NVL OLFM1 PRKCA RNASET2 REX1BD NLGN4X IFI44 PLA2G2A HMGCS1 MB GUCY2C PLAAT4 ZFPM2 SERPINF1 RAB25
GRB14 AQP1 MAF CLEC2B TSPAN7 HSDL2 PTHLH AMACR HLA-DOB COXFA4L2 DPY19L1 SPARCL1 GATA6 RPL36 MUC2 BACE1 KRT19 CX3CR1 CCNF PCP4 KRT23 AQP4 MAP2K6 LPAR1 CDC42EP4
ATP2A2 WT1 CD99 RTN1 SCGB2A1 TPRKB TRPM4 RGS5 CDHR1 CDC42 KLK6 TARDBP TMEM87A NDP CENPE PLS1 AMIGO2 ENO2 DKFZP586I1420 CTSH LPCAT1 HOXC6 EPHA4 AMPD1 FCER1G
GTF2H2B MCAM MAPKAPK5 HOXD1 KCNJ2 DIPK1A ESR1 FBXO3 SLN YWHAH MATN2 SCG5 MAPT TGFBR3 ZNF239 ARSL PLA2G12A LORICRIN SPINT2 RUBCNL GCA ST14 PPP3CA MAOB SPCS3
ACTN2 GAP43 C3 PRKACB PYGM ITGAV ATP8B1 MTUS1 SMARCC1 RNASE6 HERC5 TMEM158 MARCKSL1 TPM4 SMYD3 NUP107 HSPA2 FCHSD2 SSPN RALGAPA1 EVI2A CHEK2 TMEM168 KCNN2 AVL9
ISG15 RLN2 PDLIM5 CRIP1 MED13L PRKD3 SUCLG2 CAPN3 NT5E CD2 MXRA8 ZFP36L2 PDK1 GJA1 BAMBI RGS4 ACSM3 ZNF451 ABCG2 TXNDC9 SVIL MELK EGLN3 EMP3 KRT2

Decreased expression (249):
NFKBIE, CDKN1A, BEX1, PHLDA1, AKR1C3, AKR1C2, PHACTR2, CHP1, DYNLL1, ID1, KRT18, GPX3, ALB, CHMP4A, SFRP1, TICAM1, ABHD4, PLXNB2, DNAJA3, AKR1C1, ZNF91, RAB11FIP1, ACSL1, TXNIP, ATF3,
ZNF589, MPO, SLC38A1, CD70, MGLL, CD52, NHERF1, FBN2, NEAT1, AZGP1, RBPMS, BEX3, EPS8L2, EIF5A, GSTA1, XIC, TENT5A, NFATC3, PEG10, FGFR3, S100A12, APOA2, COQ8A, PLPP3, MCL1,
SLIT2, ZMAT3, ABCC1, ZNF185, PERP, CCP110, PPL, TNFRSF10B, MET, FDXR, ZKSCAN1, GRN, SULT1C2, ETS2, AKR1B1, PHB1, GDE1, DDIT4, PXDC1, CLU, GABRP, ADIPOR2, POLR2D, DHRS2, GPC3,
SULT1A1, STIP1, PPIF, LGALS1, KIF5B, ZMYND8, FGFR1, SLCO4A1, NPR3, PCK2, SERPINA5, PER1, SUPV3L1, DSP, TALDO1, PMAIP1, CES1, BTG3, HMGCS2, ITGA6, INHBE, STC2, ZNF768, TFF2, ADAMTSL3,
SNRPB, AKR1B10, CERS2, APOB, INTS3, FHL1, NPC1, RAB3B, HSPB1, VNN1, PRNP, HPGD, PYGB, RARRES2, UPP1, CDIPT, INPP4B, BTG2, CTSD, SRSF1, EIF4H, SDC2, ACTN4, TFEC, ANPEP,
HDGFL3, TMPRSS11E, HMOX1, CTSA, LGALS3BP, GADD45A, AKAP1, BTG1, GTPBP2, GDF15, SEPTIN9, NLRP2, KANK2, CCND2, WIPI1, SGCE, DSG3, APOBEC3A, XPO7, GAREM1, CSNK1D, SLC2A3, BTBD3, SEPHS2, CDC34,
SIL1, PFKFB3, ATG101, ABAT, PCNA, ORM1, SAA4, SEC24C, ANO1, KAZN, AMOTL2, FOSL1, RAB5IF, SGK1, STX4, NACC2, PROM1, CPA3, SETD5, KLF9, HLA-DPA1, PPM1H, TYMS, FLRT3, H1-0,
NFKBIA, CLIP2, MGAT4B, BIRC3, GBA1LP, ANGPT1, BLNK, PTP4A1, BHMT2, TRIB3, TNFSF9, BLTP2, CA2, TRIP6, INPP1, MAGEA3, ZNF12, AGPAT2, STK24, SIK1, SLC39A14, KCNAB2, RALA, FCN3, F5,
CHAC1, FCN1, BCL2L1, KCTD5, SERPINB5, MICALL1, HOXB2, CYFIP2, ALDOB, IL6, SCARB2, TBC1D16, TWF2, DPT, IFRD1, FABP4, EXOC7, TCEAL9, CUL1, SCPEP1, RHCG, RAB13, HACD1, IRS2, LAMA2,
AHSG, EGR1, OARD1, CD151, PIP5K1B, PPM1D, CRP, COL2A1, EMP1, ECM1, MSMB, DYNC1LI2, SLC39A6, YIPF6, PDXDC1, PSMD9, GARS1, FBN1, LAMB1, PSCA, RCBTB1, VCAN, KRT24, PFN2
